Gene set: DAGLB
Species: Homo sapiens
Database: Enrichr library LINCS L1000 CRISPR KO Consensus Sigs
Set type: genes differentially expressed after knockdown, knockout, mutation or overexpression of the named gene
Resource: https://maayanlab.cloud/sigcom-lincs/#/Download

Up-regulated or higher (247):
YWHAH, ERLIN2, IFT52, KLK2, LGMN, KCNJ15, CD96, SLC14A1, RCN1, NIPSNAP2, ASF1A, ME2, EFHC2, PELI2, NDNF, DRC9, R3HDM1, SLC22A5, RRAS2, GBA3, LXN, ABCG2, ANP32E, BAMBI, FZD6,
ADI1, MAOA, CLNS1A, EIF1AY, SRBD1, PTGER4, MYH11, AQP3, NID2, LMO3, EFEMP1, IQCK, SAT1, GALC, SNAP25, CHPT1, TMEM231, SLC17A3, VWF, DHDDS, WFDC2, KBTBD11, SPARCL1, SLC4A4, CLCA4,
LGR5, IDH1, CETN2, S100A7, MYB, SPON1, BLM, HPGDS, CRYM, HSPB8, KAT7, TASP1, TMPRSS2, SLC25A14, SLC2A3, CSGALNACT1, GNAQ, HEY1, AP3M2, DCUN1D4, NKX3-1, NOTCH3, LRP2, KRT13, USP9Y,
SELENOW, COPS4, LMNB1, CDH1, PARM1, LRP4, WIF1, LDB2, IGFBP5, MALL, KDM5D, SORD, LTF, PITPNC1, FAM171A1, PRR7, CHRDL1, NEDD9, SLC27A2, HAT1, CCP110, NELL1, ADAMTS1, NRGN, TNFSF10,
IKBKE, LPAR6, SMARCA2, NME5, FABP7, NUCKS1, ASCL1, SFTPA2, STAR, CASP10, SLC22A4, SRGN, WFDC1, SINHCAF, GNPTAB, CLCN3, CPA3, KLK3, FZD1, AQP4, FOXC1, TSNAX, APOBEC3G, SUB1, GPD1L,
VIM, SPA17, TAL1, TBX2, NDFIP1, HS2ST1, DZANK1, TARBP1, FGFR3, SORBS2, EAPP, MYCL, NTRK2, CCDC81, SVIL, TBC1D31, TMEM168, DAPK1, PRCP, MAD2L1, CDH6, FABP5, GRIA1, NQO1, SLC15A2,
GLUD1, PLAC8, UNC119B, GJA1, DMBT1, WEE1, LY75, PIR, MSMB, CCNG1, ZNF552, IFT38, CDKN1B, KCNJ16, CA12, LSM1, AMD1, CTNNAL1, PLPBP, ABCA3, SALL2, NPR3, CA4, JAG2, MMP12,
POSTN, SAXO6, SMS, IFT57, METTL9, OLFM1, LAPTM4B, PACSIN3, PIGB, JAG1, BEX1, CHEK2, MLF1, RGS10, AK4, SELENBP1, RPS4Y1, DMD, PRAME, PARVB, GATA2, AKR1C3, MRTFB, LAMP3, CMPK1,
NME4, PRUNE2, SATB2, CKB, TCTN2, SLCO2A1, HPGD, UQCRC2, CSTA, STK38L, ADCY2, ANOS1, CXADR, MDFIC, TFPI, LTBP1, DDX3Y, VWA5A, HLTF, ABCC4, NTS, NETO2, TOMM20, TSPYL5, MLEC,
GIMAP6, CXCL14, BBOX1, WWOX, TOR1AIP1, CYP1B1, PLPP3, AQP1, APOO, MCM10, LIMCH1, PPP1R3C, SCD5, PRKD3, ASH2L, GCA, KRT5, A2M, MGP, SPINT2, FCGBP, SCGB1A1

Down-regulated or lower (244):
TPBG COMP GADD45A OSBPL2 GAS2 SLCO4A1 RGS16 COL6A2 PRDX2 TPD52L2 CCL4 TM4SF4 PHC2 KLF6 SERPINA5 SPINK1 ACSL1 IER5 SPON2 PLK2 HAUS2 DNAJB6 PDGFC SAMD4A FCGR3B
NFATC3 ECM1 STK10 CDC20 TSPAN15 VNN2 PAWR DNAJA1 PDZD2 HSPA6 DPT GC LRIG1 ALDH3B2 UPP1 CPE CPB2 CCL20 ZBTB20 IGHMBP2 VPREB3 GNLY FADS3 ATP8B1 UGT8
ALB ITSN2 IFRD2 LPIN1 CDV3 CILP MYRF CDO1 ACD DUSP6 LOXL2 PLXNB2 MAP7D1 CHI3L1 BSG IGF1 CLIP2 SH3BGRL3 NDUFAF3 TFR2 SNAI2 NPIPB3 ZSWIM8 LAMB1 CUX1
VNN1 TTR PHLDA1 AUP1 SERPINA1 JMJD6 ZNF721 UBA1 CHAC1 RTN2 TSC22D2 THY1 RFTN1 ACADVL AGR2 KLF5 MFAP5 GPR87 PDLIM5 ZNF91 ALAS1 SMAD3 FBXW12 ASPN TNFRSF12A
PLAAT3 BANP KLK5 ARGLU1 PNN HTR2B CARD10 ZNF160 TFPI2 SCGB2A2 PLAU HMOX1 NXF1 POLR2J EXT1 PXDN FKBP2 AZGP1 TRMT112 VPS37B WBP4 MCM7 AADAC CTSK HOXB6
ALOX15B ISLR RBM5 SULT2A1 AQP9 FILIP1L MMP2 ORM1 ABCG1 SLC43A3 GOLGA8A LAT2 MRPS16 ANKRD11 TSPAN5 CD40 AMBP ANO1 TNFAIP2 PRR11 SCGB1D2 PPP1R14B IL18 CTSD P4HTM
ABCB4 TMPRSS3 FST FGL1 SCG5 PRPF3 LAMB3 G0S2 CYP2C8 DHRS2 LAMC2 FKBP11 STIP1 COL6A1 RAP1GAP2 CD14 TNFRSF10B PACSIN2 PILRB MCOLN1 AKAP8L PSMA7 SNX7 SLC38A1 PLEKHM1
AMOTL2 POLD4 RBM26 RPL10 C4BPA DDIT3 HAL KRT23 C4BPB SERPINB5 SCGB2A1 KLK10 MPRIP MUC16 AREG UGT2B4 HSD17B2 RARRES2 SGCE THBS4 PEG10 MMP9 CLEC11A TNS3 MBP
IL32 CRP FBN1 ARG1 ITIH1 BLNK TRIB3 TMEM176B COL10A1 CTSA FOXO1 MGLL C9 SERF2 TLE1 CCN1 SOD2 GBP2 SLC20A1 TENT4A SLC12A2 ESR1 FIS1 FAP GREM1
ABHD6 S100P VPS72 CDA TWIST1 MST1R PEG3 EEF1A2 PAX5 ISG15 IFI27 THBS2 NFKBIE LSP1 PPP1CA CHIC2 NCF2 SETD5 CTDSPL
